Organism: Homo sapiens
Source: CM4AI KOLF21J CRISPRi Gene Perturbation Atlas, Harmonizome

Up-regulated genes (404):
AAAS, ABCB5, ACE, ACSS1, ADAM12, ADAM23, ADAM33, ADAMTS9, ADAP2, ADAT3, ADGRG1, ADRA1D, ALG5, ALK, ALOX12, ALX1, AMH, AMIGO1, ANAPC11, ANGPT2, ANGPTL5, ANKRD37, ANKRD45, ANKRD65, ANO10,
ANXA6, AOAH, AOC3, APOL1, ARHGAP29, ARHGAP4, ASB8, ASCL5, ASPNAT, ATOH1, ATOH8, ATP13A3, ATP5PD, BBOX1, BOC, BRCA1, BRD9, BTBD18, C11orf52, C11orf86, C16orf86, C1orf216, C2, C4orf51, C5orf58,
C6orf132, CACNA1F, CACNA1G, CACNA2D4, CACNG8, CASP10, CATSPER3, CBR3, CBX7, CCDC146, CCDC175, CCL25, CD247, CD300LF, CD5, CDC14B, CES3, CFAP77, CFD, CHADL, CHD7, CHGB, CHMP5, CHST2, CLEC19A,
CNGA4, CNTD1, COL20A1, CORT, CPN1, CPZ, CREB5, CSDE1, CSTF3, CTNND2, DAP3, DDX11, DDX39B, DDX51, DENND2D, DGAT2L6, DKC1, DOK6, DPF3, DUOX1, EI24, EIF3B, ELF3, ELOA, EPB41L2,
EPN3, EPOP, EPS15L1, ERAS, ERFE, ERVFRD-1, ERVW-1, EXD1, FAM162B, FAM169A, FAM241B, FAM43B, FAM9C, FCGBP, FGF17, FGF23, FGF8, FKBP8, FMNL3, FMO5, FNDC5, FOXL2NB, FOXR1, FPR2, FTSJ3,
FUNDC2, FXR2, GAB3, GARIN2, GET4, GJA5, GJB5, GLB1L, GLO1, GLT8D2, GNAZ, GNG3, GNLY, GNRH1, GPBAR1, GPR26, GPR83, GPR87, GRIN3A, GUCY1B1, H2AC15, H2AC6, H3C6, H4C12, H4C13,
H4C5, H4C6, HBA1, HDAC1, HEATR5A, HGF, HNRNPA2B1, HNRNPD, HRC, HSP90B1, HTR3C, HTR3E, HTR6, ICAM4, IFI6, IFIH1, IPO13, IQCK, IRF2BP1, IRX1, ITGB7, JAKMIP1, KBTBD8, KCNE5, KCNJ11,
KCTD21, KDM1A, KHDC3L, KIF21A, KIFC2, KLK14, KLK15, KRTAP5-11, L1TD1, LAGE3, LAMP3, LANCL3, LAPTM4A, LAT, LATS2, LCAT, LGALS7B, LIPI, LITAF, LOX, LPIN3, LRRC26, LRRN4CL, LRRTM1, LRRTM4,
LUC7L3, LY6G5C, LYG2, LYNX1, LYZL6, MAFA, MAN2C1, MAP1LC3A, MAP2K7, MAPK8, MAPKAP1, MCAT, MCF2, MED29, MFNG, MGARP, MGAT4B, MIB2, MICAL2, MITD1, MPL, MPPED1, MPZ, MROH6, MROH8,
MROH9, MRPL32, MRPL53, MYORG, NAA35, NAA50, NAE1, NATD1, NDUFS5, NHEJ1, NOD2, NPPA, NUTM1, NXF1, OGFR, OXSR1, PAFAH1B2, PAK5, PARP4, PARVG, PCDHA4, PCDHB12, PCDHB14, PCDHGA6, PCDHGB4,
PCP4L1, PDGFRA, PDXDC1, PENK, PERM1, PGBD2, PHKG1, PIGC, PIGL, PKIG, PKP3, PLET1, PLXNA2, PM20D1, PNMA5, POLR2E, POMC, POPDC1, POSTN, PPL, PRCC, PRELID3B, PROX1, PRSS54, PRX,
PSEN2, PSMD1, PTDSS2, PVR, PXDC1, RAB1B, RAB2A, RAB5C, RAD51, RAPGEFL1, RFC1, RHCE, RINL, RNF180, RPL14, RPL26L1, RPP30, RXFP1, RYR3, S100A14, S1PR5, SAA4, SAXO4, SCYL3, SDF2,
SEC31B, SELENOI, SEMA3D, SERF1A, SERPINE1, SERPINI2, SERTM1, SEZ6L, SFTPD, SHB, SIAE, SKP1, SLC10A1, SLC13A5, SLC24A4, SLC25A11, SLC35B4, SLC4A8, SLC51B, SLC60A1, SLC7A10, SLC9A8, SLCO1B1, SLFN5, SLITRK3,
SMIM20, SMOC1, SMPDL3A, SOD1, SP100, SP8, SPAM1, SPAST, SPMIP4, SRSF7, STAT5A, STK24, STRC, STRN3, SYCP1, SYNJ2BP, SYTL5, TAL2, TAS2R10, TBC1D30, TCEAL7, TECTA, TEKT2, TERB1, TEX101,
THAP11, THEM6, THNSL2, THOC7, TIMM29, TIMP1, TLR3, TM6SF2, TMEM109, TMEM156, TMEM187, TMEM190, TMEM229B, TMEM233, TMPRSS5, TNFRSF1B, TNFSF13B, TNK1, TPH1, TPH2, TRAPPC6A, TRIM11, TRIM63, TSBP1, TSHR,
TTBK1, TUBA3D, TULP2, TUT1, UACA, UBE2J2, UBXN11, VCAM1, VPS33A, VPS37B, WBP2NL, WDR87, WLS, XPA, XRCC4, YARS2, ZBTB12, ZCRB1, ZDHHC7, ZFHX3, ZFP69, ZNF213, ZNF502, ZNF507, ZNF585A,
ZNF624, ZRANB2, ZSCAN31, ZWILCH

Silenced gene: DHX33
